Organism: Homo sapiens
Source: Enrichr library LINCS L1000 Chem Pert
Set type: genes differentially expressed after treatment with a drug or compound
Resource: https://clue.io/

Up-regulated or higher (30):
BEX1, BNIP3L, CASP2, CCNG2, CEMIP, ENPP1, ERBB2, ERBB3, FOXO4, GAS1, GATA2, HP, HSD17B11, IRS1, LEPR, MAFB, MOK, PCCA, PCK1, PNRC1, RBP4, RFX5, SELENOP, SLC1A1, SPON1,
SPTAN1, TBC1D9, TXNIP, WT1, ZHX2

Down-regulated or lower (20):
- AQP3 (aquaporin 3 (Gill blood group))
- ATP1B1 (ATPase Na+/K+ transporting subunit beta 1)
- BRCA1 (BRCA1 DNA repair associated)
- CD58 (CD58 molecule)
- CDC42 (cell division cycle 42)
- EGFR (epidermal growth factor receptor)
- FABP5 (fatty acid binding protein 5)
- FABP7 (fatty acid binding protein 7)
- FSCN1 (fascin actin-bundling protein 1)
- GLIPR1 (GLI pathogenesis related 1)
- GPM6B (glycoprotein M6B)
- GUCY1A1 (guanylate cyclase 1 soluble subunit alpha 1)
- JAG1 (jagged canonical Notch ligand 1)
- LAPTM4B (lysosomal protein transmembrane 4 beta)
- PARP2 (poly(ADP-ribose) polymerase 2)
- POSTN (periostin)
- SDC2 (syndecan 2)
- TGFA (transforming growth factor alpha)
- TUBA4A (tubulin alpha 4a)
- TUBB2A (tubulin beta 2A class IIa)

Set: LJP006 MCF7 24H-GDC-0941-0.12
